# Genes Up-Regulated In Expression In 9 Wk TIF-IA KO HD Mice GSE29647

Organism: Homo sapiens
Source: Enrichr library HDSigDB Human 2021
Set type: gene signatures collected for Huntington's disease research
Resource: https://www.hdinhd.org/

Genes (343):
DTYMK, MRPS18A, GATAD1, CIBAR1, AFG2A, SNRPA1, EIF3CL, NDUFB10, EGFL7, VPS36, CWC27, CZIB, DLK2, MRPS22, EIF5, AKTIP, DBI, CRY1, EXOSC4, MRPS18C, ORMDL1, METTL5, CCDC43, NOL12, SH3BP5,
RPLP0, GFER, MRPL52, RPS12, GLRX3, NAT8, H3-3A, PRKAR1B, FLNA, ASF1A, DECR2, ANKRD24, EBNA1BP2, NASP, SPTSSB, PUM3, PUS1, SPIN1, TRMT10B, DENR, COMMD2, GLDC, TPM4, PDCD5, RFC3,
NSUN2, RPL7L1, ACOT8, AIMP1, GGCT, NOP58, DNAJC17, EIF3G, MCM3, FAIM, NAT8B, MDP1, ATAD3C, H2AC8, IKBKG, CREG1, TRA2B, COX16, EXOC6, CYTH2, CHN2, NHP2, SCFD1, DRAM2, BNIP2,
SNRPB, MRPS5, AGO2, LYAR, INTS12, TPX2, GTF2H2, NOL7, CEBPG, TMED3, BTF3, CNPY2, TMEM167A, MAD2L2, METTL1, TXNDC17, SMAD2, UBLCP1, SAP30L, METAP1, SLC25A28, TAF9, DUSP12, RBM4, RWDD1,
SMIM29, APOE, KIF5B, PTTG3P, H2AC4, ABRACL, RPL12, MUS81, KRTCAP2, PHGDH, CYB5R1, RIMKLB, DIS3, UFD1, HAPLN1, GTF2H2C, EIF6, ETFBKMT, RPF2, AOPEP, RPS27L, H3-5, ERP44, CCNQ, FXN,
TMPO, CX3CR1, UBE2K, RXYLT1, SYNGR1, SETSIP, BRAF, SMC5, TPRKB, NUF2, TAGLN, TCHH, TSPAN6, HINT1, PPP1R11, ZNHIT3, ORMDL2, RPSA, TNFRSF19, ATP1B2, PTGES3L-AARSD1, TMEM126A, ACAA2, ATAD3B, PDCL3,
VIM, ANXA3, TUBB2A, LCK, NIP7, ZC3H8, LAMTOR2, TIMM8A, PNKP, STMN1, SURF1, CDC20, APPL1, SRP9, DPYSL3, RAD23A, GRK6, HMGB2, WDR74, DBT, GFAP, OVGP1, MRPS7, CCDC166, COX20,
PRELID3B, RIDA, GTF3C6, EIF3C, ARL4C, SENP6, LGALS1, NR2F1, CAMK1, RFC4, GALNT1, U2SURP, EEF1B2, MRPS24, POLR2I, ECE2, NT5C2, CCDC91, RSPH3, NUDT19, RASSF7, RPS6, COMMD6, PLTP, GNG4,
SEPTIN4, GLRX2, TRPV2, ALAD, C1GALT1, CKS1B, YAE1, URM1, BRCA1, RPP40, MRPL18, CCL27, ACOT9, CDCA7, SSBP1, MBD3, UBE2J1, EPB41L4B, TSR3, CDC73, ISOC2, KCMF1, ITSN1, SEC11C, SPAST,
GTF2F2, DCTN4, PRIM1, RGS19, RCBTB2, MINDY1, UBE2D3, RPL18, TMA16, DDIT3, GADD45GIP1, MRPL13, PTTG2, PSPH, LSM4, CCL25, RPAP3, TMEM223, ARL4A, SGF29, GTF2H2C_2, PDCD2, LLPH, ST7L, AARSD1,
UBE2D2, RPLP0P6, SNHG5, MRPL42, SLX1A, CLPP, CAB39, MRNIP, TCFL5, GPD2, FIBP, PTGDS, SPR, MRM1, TAGLN3, RPSA2, DPP8, ZNF274, PRIM2, ADCYAP1R1, TIMM9, ACTL6A, NDRG1, PDCD2L, SLX1B,
NECTIN3, SFT2D2, PEX11A, HPF1, PIGF, RANGRF, LAP3, TSLIG3A, PSMG1, RNF114, BAALC, GJA1, RPS15, TIMM13, ATAD3A, TOP1MT, TUBB2B, CHCHD1, PFDN2, PTTG1, STX18, UBXN2A, F2R, MNAT1, PAFAH1B3,
NME6, MRPL51, MIX23, GKAP1, HIBCH, SET, IMMP1L, CCNG1, SUPT20H, GPATCH4, ENY2, PNP, DDX50, TRIM44, UCHL3, PKP2, TCF19, PHF5A, HMGB1, PABPC4, NLE1, TRIM25, ACTR3, RACGAP1, CARTPT,
PIH1D1, CGREF1, RAB23, EXOSC1, SEM1, MRPS15, CIRBP, COL6A2, ATF4, FBL, TWF1, PTEN, AEN, SREK1, MNS1, RPF1, PRMT7, TYW5

Study: GSE29647
